Perturbed factor: TWIST2 (DataSet_03_284)
Organism: Homo sapiens
Source: KnockTF
Method: differential expression after knockdown or knockout of a transcription factor or cofactor; direction is not given

Most changed genes, in the source's order (500):
TWIST2 TMBIM6 DCAKD CNN2 FST STARD7 SLC61A1 GNB4 SV2A TSPAN6 RHOJ PFKM SUSD1 RCAN2 CHN1 GDF5 TMEM50B CPB1 ASB13 ID2 SPP1 MX1 NPTX1 STK39 CBFB
TMEM165 TUBB2A ADAM19 TUBB2B PANX2 CCND3 NSF ALDH1A3 SIPA1L2 HSP90AA1 PTRH1 ATP6V0E2 PEX19 IL12A SLC27A1 RAB38 GPER1 FABP3 MRGPRF FAM234B FBXO32 TTC1 MGLL SECISBP2 NHLRC3
SLC39A1 SGPL1 ENO2 TOMM6 PLEKHA3 GALNT4 GRP DCAF7 IL11RA LRP8 DKK2 DNAJB9 TTLL7 NHSL1-AS1 GALNT16 CASP1 SSPN MAMLD1 CDC40 TMEM158 ISG20L2 CSRP2 SLC41A3 NDST1 RHOB
STAT4 PTK7 RNF216P1 PTPN13 EXTL2 GALC FAM234A LOXL3 EFNB2 ZNF385D CTSC CLDND1 SIX4 EPSTI1 LBH TMEM216 CEMIP APOD ACTC1 SEMA3B MFAP3 IFI44 GPD1L ADRA1B TOM1
PLA2G3 BDKRB1 TMEM43 ALS2 GET1 KLF2 CROT AGTR1 SLC1A3 PID1 NPAS1 ADAMTS9 LEPROTL1 JAM3 PDGFRL YTHDF1 MALL INHBE INPP4B GSTM5 CAP1 HMGCS1 YAP1 TDG EPB41L3
RAPGEF6 SH3GL1 TCFL5 SYT11 MLPH ERRFI1 TNFRSF6B SQLE BOC TIMP4 ALDH3A2 SKAP2 SLC10A3 ABHD17C KBTBD11 GPR37 SDC1 MICALL1 BAIAP2L2 ACADM DHCR7 SLC22A17 PCMTD1 RNF41 ITGA1
DPT GDF15 PSME3 AP3M2 CDC50A FBLN5 MAST4 B3GNT1 TWIST1 FAABTP SGCD ZFYVE26 TM7SF2 GLT8D2 SVEP1 ITPRIPL2 TMEM106B TMEM119 PLPP6 LRIG1 PEX11B PMF1 P3H2 E2F5 STAMBP
RFTN2 RHBDD2 SDF2L1 XKR8 CDH18 GAS1 SLC15A3 ESM1 SAMD4B CTPS1 KIT POSTN CYB561D1 ZNF264 FBN2 AKR1C3 SUMO3 TBC1D13 RECK EPDR1 LYPD6 CDR2 COLEC12 SLC25A4 CYFIP2
ADGRE5 CACNA2D3 MON1A NUCB2 PHLDA1 QPCT ZNF467 SLC7A6 TNFRSF1B HINFP IFT20 SLIT3 SNX12 IDI1 BPHL DIO2 COL11A1 STIM1 ARMCX1 AXIN2 FBXO21 TSLIG3A HSPB3 FICD HERC4
MR1 TMEM130 SLC7A14 ANTXR2 SEC11C CEP85 E2F7 MXRA5 GBP1 MSMO1 HES6 PRICKLE4 ZDHHC9 WSB2 CTSL DHCR24 INTS9 FAM180A TSPAN14 DUSP5 PDGFD CYP2U1 CUBN B9D1 TMEM14A
GANAB SVBP SERINC2 INTS8 UBE2D4 MBP AGO2 CC2D2A HARS2 SOCS2 SLC4A7 CA12 CYB5A ERI1 PKP4 SEMA4F ZBTB42 FLOT2 CNIH3 TIMP3 DENND2A NUDT18 UGCG DCLK1 OMD
SERPINF1 HDDC3 FHL1 MT2A HOXD1 MYH10 HSD17B2 WDR54 PDCL3 NIPSNAP1 SETDB2 NME7 IER3 TMEM101 APBB1IP TTC31 KCNJ2 PANK3 OCEL1 DACT3 UCP2 CCDC24 THRA IFI44L ZNF22
SLC35G2 EDNRA SRF DBNDD2 TMEM9 RAB2B NUAK1 RAD54L2 TRIL STARD5 PXK ANK2 NES ACKR3 PARP1 MAPRE2 ABCA1 PXDN MID1 CNPY4 LOC100192378 ALCAM ENDOD1 EIF4E3 PBX3
DPYD PLPP1 AFP SFT2D2 LRRFIP1 MORN4 TAX1BP3 FTO TTC4 TP53INP1 MYL12A KATNAL1 EHD4 ARHGAP22 ACTA2 ECI2 TSPAN9 TMEM123 SLC25A46 ACACB KHNYN ENTREP3 DSTN CRISPLD2 ANGEL2
PTGS2 TATDN2 AEBP1 LIMS2 CADM1 NAPB FBXO7 PRKCD PPP2R5D STX6 THBS1 SAR1A AKR1C2 ABHD10 MN1 H1-0 PEX11A PTX3 NLGN4Y GJA1 HMGN4 LRRC32 LMAN2L SLC7A7 MORF4L1
PLA2G4B KANK1 P2RX6 VAT1L TUBB7P STK4 TBCE ERICH1 OLFML3 STAT5B TRAPPC9 FARS2 RGS20 FAH TXNRD1 SELENOM SLC5A6 LYPD6B CCDC117 HOXD9 DNM1 SLFN11 LRRC17 GTF3C6 SMAP2
EIF1B DCBLD1 RPS6KA4 MLEC FLJ43681 CLEC16A HERC3 BIN3 GSS DAAM2 LOC100128288 PRMT6 ACP2 LCOR VEGFC TNPO1 TWF2 AASDHPPT MEGF6 IGF2BP2 ADPRS CCDC74B GGA2 EPS15 MTMR4
ID1 RUBCN IKBKG TMEM141 LMBRD1 RND2 SPRYD3 SP4 MAN2A1 AK1 KRT10 EIF2AK2 CGRRF1 KMT5A CTXN1 PAPSS2 TMEM97 TUFT1 NDUFAB1 CDH10 FKBP14 MYADM GMDS BMPR2 RAB22A
AIG1 ABCC3 SDC4 LGR4 COXFA4 MTMR14 FAM20B SLC35C1 SNRPN ITGAE RGL2 PARP14 ASIC1 SLC39A11 PTGES DUSP19 NDRG4 CECR7 CCDC34 TTF2 BIN1 UFSP2 SLC2A3 PGBD3 C1RL
CCDC80 PSMA3 RHPN2 RBBP7 TACC1 THAP11 PXN S1PR3 BHMT2 LRRN3 ISG15 SLC8B1 DCP1A ZNF689 EEF1AKMT1 SLC31A1 KLF4 KLHL18 TBC1D2B RAPGEF2 KIAA2013 LPAR1 TRO CLPTM1L NOTCH1
